Organism: Homo sapiens
Source: Harmonizome dataset Carcinogenome Chemical Perturbation Carcinogenicity Signatures
Set type: small molecule perturbation
Association: gene-small molecule perturbation associations by differential expression of gene following small molecule perturbation
Measurement: gene expression by L1000 assay

Increased expression (30):
MAP7 BACE2 CXCL2 GNAI1 MYLK INPP4B DHDDS MLLT11 TIAM1 DIPK1A P4HTM MEST EPHA3 SAA2 MAST2 ZMIZ1 CCDC86 TGFBR2 CIDEA MOBP MS4A12 TFF1 FAM107A CEMIP2 GPER1
NBPF10 C5 NBPF19 GAR1 BCL2

Decreased expression (25):
GNAS, ZDHHC6, FASTKD5, TUBB6, CASP3, CDC20, SCAND1, FGFR4, IARS2, NGRN, LYPLA1, MAPK13, WASHC4, SNX11, TLCD3A, PARP2, CCNB1, C1QL1, OXA1L, SMNDC1, TOPORS, DCP2, POLE2, EDEM1, CCNB2

Gene set: CRCGN014_HEPG2_3H:J23
9-ethyl-9h-carbazol-3-amine hydrochloride 40.0 um perturbation at 3 h in HEPG2 (Carcinogenome)
